Ketamine-30 mg/kg in Saline-Rat-Heart-1d
Rattus norvegicus, Enrichr library DrugMatrix

Set type: genes differentially expressed in rat or human cells and tissues after a compound
Resource: https://ntp.niehs.nih.gov/drugmatrix/

Up-regulated or higher (320):
Slc4a1ap, Klhl41, Klf9, Cav3, St3gal5, Wsb2, Id4, Filip1, Nme2, Mrps5, Psma6, Entrep1, Rps7-ps20, Nlgn2, Ttn, Ndufv2, Rpl35a, Rnps1, Cryab, Zeb1, Cuta, Cyb561, Sars1, Slc25a4, Sertad1,
Mfn2, Cox8b, Cfap20, Rapgef5, Dapk1, Pck1, Tnfrsf12a, Btf3, Ndufs7, Inha, Pola2, Cx3cl1, Ptp4a3, Cox5a, Wdr1, Sult1a1, Tcp1, Dab2ip, Gda, Nr1d2, Pacc1, Pth2r, Crat, Coa5, Uqcc2,
Fbl, Ets2, Ybx3, Sds, Atf3, Mrpl4, Cd276, Araf, Aopep, Id3, Xirp1, Cblb, Tacr1, Acadl, Eif4a1, Eif5b-ps1, Fmnl3, Enc1, Zfp36l2, Aoc3, Tsc22d1, Timm8a1, Spink8, Rpl29, Dgat2,
Banf1, Hspb7, Mylk3, Obscn, Fkbp5, Clk4, Hmgn1, Shb, Usp2, Sdhd, Ppp1ca, Ramp2, Atp1b1, Lrg1, Id1, Ptpn11, Fbh1, Baiap2, Arhgef7, Rnf7, Abhd2, Trim72, Tmem38a, Itga7, Ifngr1,
Mrps30, Clu, Sod1, Sgta, Carhsp1, Ccr5, Guk1, Atp5mc3, Necap1, Rbm8a, Tmem50b, Tgm2, Csrp3, Pdk4, Ilk, Sox18, Eif5, Col6a3, Hmox1, Mrpl30, Dus1l, Dot1l, Pla2g4a, Mrps18b, Tomm20,
Rps5, Ucp2, Ube2z, Mag, Perp, Ptgis, Tln1, Atp5mf, Herpud1, Kcna2, Wdr83os, Txn1, Bmpr2, Plec, Acvrl1, Rps8, Pabir1, Ik, Prkar1a, Mrps25, Actn2, Anapc11, Mypn, Creg1, Lama4,
Fbxw5, Ran, Son, Pcolce, Uqcrh, RT1-DMb, Fth1, Cidea, Laptm4b, Mrpl45, Atp5f1d, Usp28, Sparc, Lmcd1, Rhoc, Mrpl43, Stt3b, Adamts9, Rpp30, Adam15, Aqp7, Dync1li2, Phospho1, Lrrfip2, Diaph1,
Acads, Pnpla2, Rnasek, Tpm2, Ehd4, Arhgef12, Fhl1, Atp5f1c, Eef1g, S100a16, Mxd4, Stard7, Pxmp2, Pdlim3, Gsta2, Pxmp4, Rps10, Mmp14, Mbd3, Nomo1, Pdp1, Doc2g, Smarcd3, Ldhb, Eif4ebp1,
Postn, Eif3a, Mybpc3, Psmc1, Plbd1, Ndufs6, Myl3, Rrad, Sesn1, Npc2, Psmb4, Itgb1bp2, Serf2, Pts, Bag3, Rufy1, Park7, Tsc22d4, Ube2b, Psma4, Cfl1, Apoe, Apol9a, Fads3, Fez2,
Npepl1, P2rx5, Bhlhe41, Armc10, Kcnt1, Inpp5a, Oxa1l, Ckm, Gpihbp1, Ndufs2, Bsg, Psenen, Cavin3, Luc7l2, Stat3, Trib1, Macrod1, Gfpt2, Coq5, Gadd45a, Rpl6, Mrpl27, Pdlim4, Lgals3, Zfp330,
Mrps27, Glul, Hsd17b10, Acta2, Palm2akap2, Emc3, RGD1563521, Pgap6, Parl, Cipc, Sdf4, Sert1, Asic3, Vps51, Kmt2b, Ctsh, Psmd4, Lgals1, Tmem134, Fam162a, Mfge8, Abra, Pcsk7, Ptpa, Pdlim1,
Ncln, Hspa8, Tcp11l2, Eln, Cd74, Cox7b, Adsl, Cxcl1, Ppp1r18, Sln, Ing4, Rtn2, Mapk6, Cisd2, Cdv3l1, Casq1, Fgl2, Hnrnpm, Acadvl, Ehd1, Vdac3, Sts, Snrpb, Ndufb5, Ddx39a,
Ndufb7, Acta1, Rrp7a, Etf1, Pecr, Alpk3, Memo1, Ccl2, Sh3bgr, Capg, Hao2, Dusp2, Dennd5a, Snx3, Bcr, Inhbe, Hmga2, Ndufa3, Nptxr, Ube2g2

Down-regulated or lower (280):
Gmfg, LOC690109, Pmvk, Tmem65, Fos, Ndufaf8, S100g, Dnaaf9, Prps1, Csde1, Cxcl9, Tpm4, Pmp22, Marcks, Miga2, Agl, Bmal1, Pacsin2, Dock9, Dpp4, Tspan3, Cisd1, Lsm14a, Tns1, Cd36,
Atp5po, Cxxc5, Igfbp5, Fabp2, Hadhb, Sdhb, Ak3, Selenop, Lmod2, Ndufa5, Rpl23, Dlgap2, Rnase4, Cs, Rpl39, Pyroxd2, Tnfsf12, Mtus1, Egln1, Pnp, Fhl2, Rreb1, Tnni3k, Gyg1, Pgam1,
RGD1561181, Retsat, Acaa2, Klf4, Rtl8a, Strap, Slco2b1, LOC364802, Dram2, Nek7, Cd63, Kmt2c, Phb2, Plin3, C1qbp, Tspan12, Mmp15, Scn7a, Cdh17, Kgd4, Tubb5, Hmgn3, Tmem256, Kansl2, Mcee,
Gfm1, Isca1, Akr1c14, Psmc2, Schip1, Ppp1r3c, Serping1, Plekhb2, Acsl1, Rps19, Slain2, P4hb, Atad1, Auh, Gypc, Atp5mc1, Hipk1, Snrnp27, Prap1, Cycs, Tceal9, Anpep, Slc16a1, Klc1, Zfp36l1,
Rexo2, Clic4, Fblim1, Col4a5, Btg2, Bzw2, LOC120101643, Hibadh, Mmp2, Dlat, Lix1l, Marchf6, Mtm1, Rpl10, Eif2s3, Slc2a4, Ola1, Mrpl16, Lhfpl6, Ndufa10l1, Bcap31, Icam1, Psma1, Npm1, Mlip,
Use1, Nrep, Cd48, Pdia3, Rere, Nedd4, Bri3, Itm2c, Rps6, Prph, Fyttd1, Acadm, Hspa5, Mavs, Rcan2, Rbm39, Hsbp1, Mrpl28, Fmc1, Swi5, Cdc5l, Rps3a, Nexn, Dek, C1h19orf12,
Wtap, Phldb1, Pole4, Atp5pb, Mmrn2, Ibsp, Ccl6, Tmem126a, Srsf5, Serpina3c, Ackr3, Tjp1, Sdcbp, Atp5mc2, Tmed2, Mgp, Tigar, Cox17, Myadm, Hspe1, Trim5, Vdac2, Gnb1, Plpp3, Fam111a,
Slc12a7, Pecam1, Stat1, Arhgap21, Coq10a, Cul3, Ccnd2, Mknk1, Pln, Hadh, Glod5, Mims1, Sorbs2, Tmem14c, Pnrc2, Ankrd10, Ccdc51, Arid2, Ldha, Ndrg4, Slc35f5, Phpt1, Cpne3, Plpp7, Cggbp1,
Gdi2, Casq2, Amhr2, Dmac1, Btbd1, Folr1, Cxcl12, Srrm2, Gbe1, Gpc1, Thap3, Gja1, Tpt1, Tpbg, Pnrc1, Mpc1, Slc25a3, Tnni3, Ppp1cc, Pgk1, Ppm1b, Canx, Nudt4, Kmt5a, Mtss1,
Trim63, Tmcc2, Ybx1, Tle5, Tmed7, C20h6orf136, Tfrc, Rps15, Hprt1, Samm50, Wars1, Ccng1, Psmb10, Bzw1, Micos10, Popdc2, Cavin1, Depp1, Bckdhb, Psme1, Jam2, Copa, Lamtor1, Egln3, Dstn,
Ndufb11, Ccdc47, Dsp, Ywhah, Ppp2r1b, Ppp1cb, Sbk1, Dcn, Gpx3, Emc2, Cav1, Amfr, LOC100910973, RT1-Da, Cept1, G0s2, Slc38a2, Trappc13, Rab11a, Hfe, Apln, Timm10, Hopx, Txnip, Vegfa,
Pkdcc, Ankmy2, Htra3, Igfbp3, Cox6a2
